Gene set: Screening Predicts Tyrosine Cardiotoxicity GSE88944 1
Species: Homo sapiens
Database: Enrichr library RNAseq Automatic GEO Signatures Human
Study: GSE88944
Set type: genes differentially expressed between conditions of a GEO RNA-seq study

Up-regulated or higher (250):
ABAT ABCG1 ABHD14A ACAT1 ACE ACOT13 ACP3 ACSF2 ADAM11 ADAM22 ADAMTS7 ADGRB2 ADORA1 ADSS1 AK1 ALDH2 ALDH5A1 ALDH7A1 AMHR2 ANK1 ANP32B APOBEC3C ATP1B1 ATP2B1 ATP6V0E2
BAHCC1 BASP1 BDH1 BIN1 BMP2 BMPER BRCA1 C1QTNF4 C2CD5 CABIN1 CACNA1D CACNA1G CACNA2D2 CACNB2 CADPS2 CAMK2A CARMIL1 CC2D2A CCDC6 CDCA7 CDT1 CENPM CEP128 CMBL COBLL1
COL23A1 CPEB3 CPNE5 CRTAP CRTC3 CTTNBP2 CYB5A CYP27A1 CYP4V2 DDIT4L DDN DGLUCY DOCK1 DOCK9 DOK4 DTL E2F2 EEIG2 EEPD1 ELAVL2 ELOVL6 EMID1 EML1 ENG ENHO
EPB41L1 EPOR ERAP1 ESRRG EXO1 FAM167A FAM222A FBXO32 FBXO40 FECH FEZ1 FNDC5 FNIP2 FOXRED2 FRMD4A FXYD6 GATA5 GGT5 GJA3 GLI3 GM2A GPD1L GPR162 GSE1 GSTM2
HELLS HERC6 ID4 IDH1 IGFBP4 IL17D IL17RD INSYN2B IQGAP2 ITM2A ITPK1 JCAD KAT6B KCNH1 KCNH7 KCNJ12 KDM2B KDR KHK KIAA0319 LGALS3BP LHFPL2 LIG1 LIN7A LINGO1
LMO3 LPAR3 LRRC39 LRRCC1 MAP1A MAP2K6 MAT1A MCF2L MCM4 MEIS1 MLLT1 MSI2 MTHFD1 MYH6 MYOM2 NCEH1 NECTIN1 NFATC2 NLGN3 NSD2 OSBP2 PACS2 PARM1 PCARE PCDHAC1
PCDHAC2 PHACTR1 PKIA PLCB2 PLCXD1 PLEKHA6 POLD1 POLE PPP1CC PPP1R13B PREX2 PRKAR2B PRKCH PRMT8 PRRT4 PSAT1 PSIP1 PTPRK PTPRS QPRT RADIL RASD1 RASSF5 RASSF8 RCOR2
RRAGD RSPO3 RTN4RL1 RXRA RXRG S100A4 SAXO6 SCPEP1 SDK1 SELENBP1 SEMA3G SEMA6A SEMA6D SERPINF1 SERPINI1 SFRP5 SHISA2 SHMT1 SLC18B1 SLC22A17 SLC2A4 SLF2 SMAD9 SMTNL2 SNCA
SORCS1 SOX5 SPHKAP SREBF1 STAMBPL1 SUCLG2 SUSD2 SUSD4 TACC1 TACC2 TBKBP1 TBX3 TBX5 TCEA3 TCN2 TGFBR3 THRA THSD7A TIMELESS TMEM132E TMEM35A TMEM94 TMT1A TNFAIP8 TPPP
TRERF1 TRH TRIM25 TRIM45 TRPC3 TSHZ2 TSPAN11 TSPAN15 TTF2 UBE2O UNC13B UNC5B UNC5D USP18 VWDE WDFY2 WFIKKN1 WNK2 WSCD1 YARS1 ZC3HAV1 ZNF467 ZNF618 ZNF703 ZRANB3

Down-regulated or lower (250):
ACTN2, ADAM19, ADAM9, ADAMTSL4, ADAMTSL5, AJUBA, AKAP13, AKAP6, ALPK3, ANGPTL2, ANGPTL4, ANKH, ANKRD1, ANKRD34C, ANO4, ARF4, ARHGAP10, ARHGAP45, ARHGDIB, ARID5B, ARVCF, ATF3, ATP7B, B3GNT2, BACH2,
BDNF, BGN, BMP4, BNIP3, C10orf71, C12orf75, C1orf198, C7, CALB2, CALD1, CCN1, CCN2, CCN4, CD47, CEP170, CHPF, CHST15, CILP, CLMP, CNN3, CNOT11, COL11A1, COL12A1, COL15A1, COL1A1,
COL1A2, COL21A1, COL3A1, COL6A3, COL8A1, CPA4, CREB5, CRYAB, CSDC2, CSRP3, CTIF, CXCL14, CYB5R1, CYP2J2, DAPK3, DCLK2, DDR1, DNAAF3, DNAJB2, DNAJB4, DPYSL3, DUSP8, EDIL3, EDN1, EFEMP1,
EGFL7, EGR1, EHD3, ELN, EMILIN1, ENO1, EPS8, ERICH5, EXOC6B, EYA1, FAM162A, FBN1, FGF5, FHL1, FIBIN, FLNB, FLT1, FMNL3, FOSL2, FSTL3, FXYD1, FZD2, GABRE, GBE1, GCNT2,
GDF7, GEM, GJA1, GNG12, GPC3, GPC6, GUCY1A1, HAPLN1, HGF, HLA-C, HOOK2, HOPX, HSPB6, IER3, IGF2, IGSF9B, IL1R1, IL31RA, INHBA, INPP5F, ITGA1, ITGA11, ITGA5, ITGA7, ITGA8,
ITSN2, JUN, JUND, KIFAP3, KRT18, LDHA, LGALS1, LGR4, LIN9, LMO7, LMOD2, LOX, LOXL2, LOXL4, LRATD2, LSMEM2, MAFK, MAP3K7CL, MAP4, MEOX1, MGP, MLIP, MMP14, MMP2, MMP24,
MMRN1, MRAS, MTCL1, MXRA5, MYH7, MYL2, MYO18B, MYOF, NANOS1, NEK7, NEXN, NIBAN1, NIPAL4, NPR3, NR4A1, NRAP, NXPH2, ORMDL3, OXTR, P4HA2, PACS1, PAPPA, PDLIM3, PGK1, PGRMC2,
PHETA1, PHLDB2, PIEZO2, PITPNM1, PLCE1, PLN, POLR2M, POSTN, PPFIA4, PPFIBP1, PPP1CB, PPP1R15A, PPP2R5B, PRKAA2, PRKAR1A, PRRX1, PTGIS, PTGS2, PTPN11, PTX3, RAB17, RAI14, RCN3, RHBDF1, RICTOR,
RND3, RNF103, RUSC2, S1PR1, SAMD4A, SCAF11, SEMA5B, SERPINE2, SH3GLB1, SLC16A1, SLC16A12, SLC25A23, SLC44A5, SLC4A3, SLC6A4, SLC7A6, SLITRK4, SORBS2, SRPX, SRPX2, ST6GAL2, STAU1, SULF1, SYNDIG1, SYNGR2,
SYNPO, SYNPO2L, SYTL5, TAGLN2, TBC1D9, TCAP, TFPI2, TGFBI, TGM2, THBD, THY1, TINAGL1, TMC6, TMEM178A, TNFRSF12A, TNNI3, TNNT1, TNS1, TNS3, UBE2H, VIPR2, VMP1, WFS1, XPR1, ZNF469
